Toxoplasma gondii_mouse_RAW264.7 macrophage cells_GDS4941_microbe:207
Mus musculus, Enrichr library Microbe Perturbations from GEO

Study: GDS4941
Set type: genes differentially expressed after infection
Resource: http://www.ncbi.nlm.nih.gov/geo/

Up-regulated or higher (395):
1200015M12Rik, 2010003K10Rik, 2610005L07Rik, 2610027H17Rik, C9orf72, 4833419A21Rik, 4933432I03Rik, 5930405F01Rik, 9630010G10Rik, A130040M12Rik, A130086G11Rik, Bclaf3, A930035D04Rik, AA408213, Coxfa4l3, Abca1, Acod1, Acp5, Adora2b, Aldh1b1, Aldh1l2, Ammecr1, Amy2a4, Angptl6, Anxa4,
Aqp9, Arc, Arg1, Arg2, Arhgap31, Arid5a, Arl4c, Arl5b, Atf5, Atp2b1, Atp6v0d2, AU015263, Avil, AW555355, B3gnt2, Treml6, B830007D08Rik, Batf3, BC028789, Bcar1, Bcl2a1a, Bcl3, Bcl6b, Bhlhe40, Birc3,
Bst2, Btg1, Btg2, C030046G05, C3, Ca4, Ca6, Casp4, Casp6, Cass4, Cblb, Ccdc88a, Ccl17, Ccl2, Ccl22, Ccl24, Ccl3, Ccl4, Ccl5, Ccl7, Ccl9, Ccnd2, Ccr1, Ccr7, Ccrl2,
Cd109, Cd200r4, Cd274, Cd36, Cd40, Cd53, Cd74, Cd83, Cd86, Cdc42ep2, Chp1, Cish, Clcn5, Clec10a, Clec4a3, Clec4e, Clec4n, Clec7a, Cln5, Clu, Cp, Cpeb4, Crabp2, Csf1, Csf2rb,
Csf2rb2, Csrnp1, Csrp2, Cst7, Cth, Cxcl10, Cxcl2, D11Ertd717e, D15Ertd30e, D15Wsu126e, D530037H12Rik, D830016K09Rik, Dcstamp, Defa31, Dennd2d, Dennd4a, Dgka, Dhps, Dlg3, Dnmt3l, Dse, Dusp1, Dusp2, Dusp5, Dennd11,
E430024C06RIK, Edn1, Egr1, Egr2, Egr3, Ehd1, Ephx1, Eps8, Ercc6, Errfi1, Etv3, F10, F3, F7, Fam171b, Fam20c, Fam222a, Fas, Fbxo15, Fem1b, Filip1l, Flrt3, Flt1, Fos, Fosl1,
Fosl2, Foxa1, Frmd5, Fscn1, Furin, Fyn, Fzd5, Gabarapl1, Gadd45a, Gadd45b, Gata3, Gbp2b, Gch1, Gda, Gem, Gfi1, Gja1, Glipr2, Gm12606, Il11ra3, Gm16201, GM19575, GM19586, Tasl2, Gm7536,
Gosr2, Gpat3, Gpr183, Gpr35, Gpr65, Gpr68, Gprc5a, Gpt2, Gsta1, Gsta2, Gstt1, Gstt3, H2-Ea, H2-Eb1, Hacd1, Hbegf, Hcar2, Hemk1, Hilpda, Hivep1, Hmox1, Hnrnpll, Homer1, Hspa4l, Hvcn1,
Id2, Ier2, Ier3, Ifi202b, Ifitm1, Ifrd1, Igf1, Il1a, Il1b, Il1rn, Il20rb, Il23a, Il33, Il1rl1, Il6, Il7r, Inhba, Inpp5a, Insl6, Iqcf1, Irf4, Isg15, Itgax, Jak2, Jarid2,
Junb, Kctd12b, Kdm1b, Kdm6b, Klf4, Kpna3, Lat, Lima1, Lnx2, LOC100505027, LOC552908, LOC553090, LOC624295, LOC75771, Lrfn3, Lrrc1, Mab21l3, Maff, Malt1, Man1a, Mapkapk3, Marcks, Mcoln2, Megf9, Mgl2,
Mir155, Mir22hg, Mmp12, Mrc1, Mreg, Mt1, Mt2, Mtmr7, Myc, Nbn, Nckap1, Nfil3, Nfkb1, Nfkb2, Nfkbia, Nfkbie, Nfkbiz, Nr4a1, Nr4a2, Nr4a3, Il4i1b, Ocstamp, Odc1, Olr1, Osgin2,
Osm, P2rx5, Pcolce2, Pdcd1lg2, Pde4b, Pdgfa, Pdlim4, Pdlim5, Penk, Phlda1, Phlpp1, Phtf2, Phyhd1, Pik3r3, Pim1, Pim3, Pla1a, Plaur, Pld3, Plek, Plekhf1, Plk2, Plk3, Plxnd1, Pmaip1,
Ppp2r3a, Prr13, Prrg4, Ptger2, Ptger4, Ptgir, Ptgs1, Ptgs2, Ptpn2, Ptpn22, Rabgap1l, Rai14, Ralgds, Rcan1, Rel, Relb, Rffl, Rgs1, Rgs16, Rhoc, Rhoj, Ripk2, Rnase2a, Rnf19b, Rogdi,
Rrm2b, Serpina3g, Serpinb1a, Serpinb6b, Serpinb9, Serpinb9b, Sesn2, Sgk1, Sgtb, Sh3bgrl, Sh3kbp1, Slc12a2, Slc12a4, Slc15a3, Slc17a6, Slc29a3, Slc30a4, Slc67a2, Slc7a11, Slc7a2, Smap2, Smim3, Smurf1, Socs2, Socs3,
Sowahc, Spib, Spink5, Srgn, Srp54b, Stat5a, Stx11, Syngr2, Syt7, Tanc2, Tecta, Tfec, Tgm2, Thap12, Timp1, Tlr1, Tmeff1, Tmem120b, Tmem202, Tmem26, Tmem62, Tmem65, Tnfaip3, Tnfrsf9, Tnfsf8,
Tpcn2, Traf1, Traf5, Tspan5, Tspoap1, Ubtd2, Ubxn2a, Vav3, Vegfc, Vma21, Wfs1, Yrdc, Zbtb18, Zbtb46, Zc3h12c, Zfc3h1, Zfp189, Zfp36, Zfp36l1, Zyx

Down-regulated or lower (205):
Fam236e 1700086O06Rik 1810013A23Rik 2010004M13Rik 2010320M18Rik 2310068J16Rik 2610203C22Rik Snhg26 2900093K20Rik 3110005L24Rik 4432414F05Rik 4921515G04Rik 4930432F04Rik 4930558N01Rik 4933435E02Rik Tasl 6530403G13Rik 8430436C05RIK 9130604C24Rik 9930012K11Rik A030005L19Rik A630026N12Rik A930041D05Rik Abca2 Abcc3
Abcg1 Abhd12 Agfg2 AI646383 Alox5ap Ambp Angpt2 Ankle1 Apobr Apol9b Arhgap45 Arhgef39 Atp23 AY512938 B130065D12Rik B230214O09Rik B4galt6 BB166591 Bid Bmyc C130051F05Rik C130098B18Rik Nhsl3 Cacybp Calhm2
Camk1 Cd28 Cd300lf Cd33 Cd5 Cda Cep131 Cep72 Rnf227 Chst1 Chtf18 Csk Ctse Cx3cr1 Cyp4f16 D030041H20RIK D1Ertd448e Dbp Dctd Ddb2 Defa3 Dennd2c Depdc1b Dmac2l E2f2
Efcab9 Eldr Eml3 F9 Fabp7 Fam117a Fes Fgd2 Fli1 Fnip2 Fyb1 G6pd2 Gamt Gas6 Gas7 Gdpd1 Ggta1 Gins3 Gm10036 GM10114 Gm14326 Gm9900 Gmfg Gpd1l Gpr155
Gpr84 Gsdme Gsg1 H1f8 H2bc21 H60c Hacd4 Haus5 Hcls1 Hmga2 Hmga2-ps1 Hpgds Ifi47 Igfbp4 Igsf6 Il15 Il17ra Irak3 Itgam Itpr3 Kifc5b Klc4 Lcmt2 LOC100038947 LOC100503923
LOC102635290 Lpcat4 Lrr1 Ly6e Lyl1 Lysmd3 Magef1 Mirlet7d Mknk2 Mob2 Mpeg1 Mrtfa Ms4a6b Msrb1 Pwwp3a Myo18a Myo1f Ncapd2 Nde1 Neil3 Nek3 Neurl1b Nlrc3 Oasl2 Ocel1
P2ry6 Pacrg Pdlim2 Pemt Pimreg Pmm1 Poc1b Pomt1 Ppp1r10 Proscos Ptger1 Rab4a Ranbp3l Rbl2 Rgs18 Rnf183 Rpa2 Rps6kb2 Rrad S100a9 Serpina1a Serpinf1 Sgsh Sh3glb2 Sipa1
Ska3 Slc10a6 Slc28a2 Slc8b1 Slc9a1 Smpdl3a Smpdl3b Smug1 St14 St3gal5 Susd3 Taf1b Tceanc2 Tepsin Themis2 Thnsl2 Thtpa Tmcc2 Tmem218 Tmem238 Tnfrsf23 Tnfsf13 Trem3 Tubgcp6 Ube2l6
Unc119 Vsig10 Ydjc Zfp61 Zfp90
